# BMX

Organism: Homo sapiens
Source: Harmonizome dataset LINCS L1000 CMAP CRISPR Knockout Consensus Signatures
Set type: gene perturbation
Association: gene-gene associations by differential expression of gene A following perturbation of gene B
Measurement: gene expression by L1000 assay

BMX non-receptor tyrosine kinase. This gene encodes a non-receptor tyrosine kinase belonging to the Tec kinase family. The protein contains a PH-like domain, which mediates membrane targeting by binding to phosphatidylinositol 3,4,5-triphosphate (PIP3), and a SH2 domain that binds to tyrosine-phosphorylated proteins and functions in signal transduction. The protein is implicated in several signal transduction pathways including the Stat pathway, and regulates differentiation and tumorigenicity of several types of cancer cells. Multiple alternatively spliced variants, encoding the same protein, have been identified.[provided by RefSeq, Sep 2009] (NCBI Entrez Gene Database, 660)

Increased expression (250):
RPA3, LTF, SSBP2, CD69, GNG11, CAPZA2, TSPAN7, CP, TMEM126B, CCL19, IDO1, ENPP2, GIMAP6, LY96, TFPI, FAM3C, HNMT, COMMD10, CYBRD1, CNN3, PCK1, FIS1, CHI3L1, DCK, RNASE1,
SPARCL1, PSMD10, COPS4, CLIC2, RBX1, COMMD8, PPP2R3C, CD59, TXNDC9, CAV1, TMEM106B, RASGRP1, TMEM14B, MAD2L1, DPYD, HSPB1, GSTO1, C1QA, P2RY14, ADGRL4, PLPP1, SKP1, GET1, ATF1, GGH,
ESD, SELL, TMSB15A, SAR1B, UGP2, PSMB3, CXCL9, SAMSN1, ZEB1, RPS5, CXCL13, ADH1B, GUCY1B1, ALDH1A2, PDCD10, FZD6, POLB, PRKAR2B, DCXR, SUB1, TMEM14A, EFHC2, ITGAE, CHN1, VWF,
UBE2E1, SELENOP, SDC2, PEA15, ZDHHC6, CDH5, DEPP1, UBL3, EMCN, ERG, TTC33, RBM3, ADH5, SRC, CYP1B1, NSL1, DLEU1, MET, NUDT9, MS4A4A, FBXO3, HOPX, PLS3, ANPEP, CCNA2,
RCN2, ACKR1, LDB2, ZBTB18, TMEM135, KDELR2, SPTSSA, CXCL10, TMEM38B, ADAMDEC1, PLPP3, ADH1C, SETMAR, PRELID3B, TEK, CHMP5, NXT2, CEP15, SMPDL3A, NDUFB5, CD99, POLE2, RANBP1, APOBEC3G, MXRA7,
NUSAP1, EVI2A, CDO1, ICAM2, BNIP3, TRAPPC2L, GSTA4, HPF1, NDUFA5, STOM, CHIC2, TEX30, EPAS1, NCOA4, PRDX3, BET1, GTF2H5, DYNLT1, PRDX4, ANKRD49, CLU, SRPK2, AP3S1, TSPAN6, CDKN3,
MPC1, MAT2B, ACTR10, MRPL40, NUP37, C1S, GOLT1B, CASP7, LRRC17, AKAP7, CYP3A4, ADGRF5, AIMP1, TCEAL9, CLEC2B, GIMAP4, NDUFS4, MED28, FASTKD3, ECI2, ITGB3BP, ELOVL5, GTF2A2, GZMA, IQGAP2,
KCNJ2, ATP5MJ, CALD1, C1QB, SUCLA2, PRIM1, SEC23A, ASPH, MYL12B, ACAT1, SPRY1, AKR1C3, CD200, FKBP1B, HIGD1A, ORC5, PSMA2, CPB1, LAMP3, HDAC2, VAMP5, NDUFB6, ASF1A, ARPC1A, ADA,
CD52, PLVAP, ZIC1, C11orf58, SLC25A46, VPS72, ORM1, ITM2A, RGL1, GARS1, PDP1, ATG5, KYAT3, CDK1, NFE2L2, DNASE1L3, CBX3, MFF, AMD1, MOCS2, KPNA3, CAV2, BBOF1, FERMT2, TOM1L1,
TMEM106C, CCL8, OXSM, BBIP1, CD40, CCNC, FMO5, AGTR1, GPNMB, ZNF277, TMX1, HP, TMED7, MARCHF7, NDUFV2, ALG6, SNRPG, PEX2, C1orf54, SNX10, CKS1B, TIE1, CEL, TTK, CEBPA

Decreased expression (250):
COG7, NPIPB3, HSPA1A, TXLNA, BMP4, IPO13, CEACAM5, TCN1, DNAJA3, MSLN, MX1, ADO, KRT8, FN1, MATN2, TACSTD2, CX3CR1, AMIGO2, MT1X, EIF2S3, CST1, LCN2, GPX2, ZNF160, IFI6,
TESC, RAB11FIP1, SLC12A2, EPHA2, ECM1, NVL, ELF3, KLK11, KLK10, BHLHE41, DHRS2, TMEM63A, FBXW12, PLAAT3, ZNF721, EIF5A, IRS2, CLTB, HAUS2, SPRR3, TGFA, JUP, FBP1, RAB25, CARMIL1,
RNF128, WWC1, S100A11, MKNK2, GATA6, DSP, SCNN1A, S100A8, CD9, ELANE, RRBP1, SERPINA1, RRS1, GLA, RIPK4, DNAJB2, ARTN, TUFT1, PKD1P1, TFF1, SHB, CXADR, ATP8B1, SLPI, PHLDA1,
MT1H, GUSBP3, TSPAN8, FERMT1, AZU1, COL10A1, RABEP2, ADCY9, MYRF, CXCL8, CST6, AQP3, COL9A2, SERPINB5, CLN8, ZNF91, DDX21, TGFBR3, PIM1, SPINT1, BTG2, THBS2, MICAL1, BAX, GPRC5A,
VAMP8, PFKFB3, PTCH1, LRP8, NPAS2, INAVA, ZNF611, PNMA8A, NOTCH2NLA, ANO1, MT2A, MICAL2, SIRPA, STK38, CDH1, ZMYND8, PPL, TCF7, ZMAT3, TNFRSF10B, GTF2H3, PTPRE, MCM2, HSPA5, HS2ST1,
E2F2, CALCA, PDZK1IP1, AEBP1, COL11A1, SCRIB, RET, LRP4, TOB1, MX2, SOX9, SYT1, ACTN1, LGALS4, AHNAK, STXBP2, MYO6, KRT7, NOP56, KRT19, KLF6, FLNA, ACTN4, COL7A1, RAB29,
ERMP1, CXCL5, PYCARD, PRR11, MT1HL1, SPINK1, TNS3, RUNX1, P3H2, ZNF395, COL9A3, ADGRG6, ZNF185, CTSD, CA6, PXDN, PPFIBP1, OSBPL10, TENT5A, SLC2A1, CST4, AOPEP, TRIM16, CST2, KANK1,
ECPAS, JAG1, MVP, CASP2, TSPO, CA2, MXRA5, CCND3, AKIRIN1, DIP2A, THBS1, COL16A1, NPIPA1, ST14, SKIC2, GUCY2C, PLPP2, WNT4, CTPS1, INHBA, CYBA, MBL2, CD55, LAMB3, DTX4,
AMDHD2, RELB, IER5, EPS8L2, MMP7, PEBP1, MT1F, COLGALT2, TFF3, PPP1R15A, NRCAM, ITGA3, PDXDC1, NCALD, TM7SF3, HSPA6, KIAA0319L, PAPSS2, SEMA3B, SLC12A8, RHBDF1, QPCT, CALML3, DUSP4, ZNF224,
FCGBP, BSDC1, FLII, LPO, CNPY3, DNAJC7, THOC2, EPCAM, MFSD12, IRF7, PYGB, GMDS, EGR1, CFD, LAMC2, ANKRD11, LIF, JMJD6, MYOF, ZNF264, ERBB3, SPOCK1, EEIG1, PTK6, MRC2

Link: https://ncbi.nlm.nih.gov/gene/660
